Differentially Expressed Genes In White Adipose Intestinal Tissue Of HD Q175 Mice PMID26900923
Mus musculus, Enrichr library HDSigDB Mouse 2021

Study: PMID:26900923
Set type: gene signatures collected for Huntington's disease research
Resource: https://www.hdinhd.org/

Genes (267):
Ndufa13, Bag3, Ice2, Lypd1, Rhou, Hspa1a, Galnt11, Ccdc66, Cpa2, Ndufb6, Wnt2, Bcl6b, Il5ra, Fosl2, Gpr39, Prtn3, Pip4p2, Rbp7, Unc93a, Ltf, Slc46a1, Pnliprp1, Mrps12, Cela2a, Hcar2,
Gata5, Apba3, Apold1, Tcf7l2, Cthrc1, Ppp1r1a, Timm22, Atp6v0c, Fermt1, Ace, Id1, Fos, Tmem125, Chchd10, Muc2, Acbd4, Gnb2, Spink1, Slc25a40, Smc1a, Smdt1, Polr2b, Pheta1, Cnksr1, Ets2,
Nupr1, Krt23, Cela3b, Clps, Uqcr10, Clec4d, Ccn1, Add3, Ppargc1a, Hoxa5, Prss8, Efnb1, Hras, Prdx5, Ctrb1, Spink4, Sp5, Zswim7, Sycn, Has1, Baiap2l1, Pak6, Cdc42ep2, Adig, Dap,
Slc67a1, Ccdc124, Rnase1, Try5, Rps6ka4, Mrpl4, Nts, Sowahc, Ints4, Bad, Gp2, Mgst3, Orm1, Coq8b, Abhd3, Ndufc2, Wdr5b, Tmem102, Slc15a1, Hspa1b, Slu7, Alad, Cgn, Ndufs5, Tspo,
Cpb1, Espn, Cel, Slc9a3, Timm13, Nova2, Ptprr, Wdr45b, Ogfod3, Cox6a1, Rapgefl1, Reep6, Mgam, Nr2f6, Rab4a, Olfm4, Adtrp, Slc13a2, Trpv3, Usp43, Zg16, Muc4, Ppp1r1b, Jun, Mrps34,
Scarf1, Smim24, Gpr137c, Nrarp, Dmbt1, Apoc3, Rasip1, Bag1, B4galnt2, Eps8l2, Ngef, Pdzk1ip1, Oaf, Higd2a, Cimap1b, Angel2, Nme2, Cldn15, Lrp12, Katnal2, Foxf1, Map3k21, Ndufb11b, Spidr, Dll1,
Hoxb8, Ccl25, Ctrl, Accsl, Pspc1, Myh4, Spire2, Rarres1, Htr2b, Uqcrq, Tm7sf2, Ankle2, Cebpb, Cox7c, Guca2b, Krt18, Qsox1, Prss3l, Sack1h, Phospho1, Sertad1, Cpa1, Slc25a20, Elane, Psmd4,
Clcn2, Abcc10, Plekhg6, Hpca, Krt19, Neurl1b, Septin5, Mall, Egfl7, Ralb, Cela1, Atp8b1, Elob, Rdh13, Apln, Hyal2, Uqcr11, Kcmf1, Abhd1, Rorc, Tbx3, Tst, Acadl, Pnlip, Prnd,
Fbxw9, Acy3, Scn1b, Sh3gl2, Klk1b3, Dgcr6, Mme, Erf, Slc25a34, C1qtnf12, Xpnpep2, S100a9, Tlcd4, Ppm1e, Chchd2, Bcar1, Pnliprp2, Romo1, Aqp11, Cox4i1, Slc13a1, Srbd1, Gfod2, Hsd17b13, Pex10,
Epha1, Adamts4, Il22ra1, Rnf128, Rhbdd3, Epha2, Lratd1, Naprt, Gpx2, Abraxas1, Hmgcl, Spice1, Dgat1, Fabp2, Frs3, Pkdcc, Arhgap26, Fkbpl, Ppp1r16a, Wnt4, Ndufb8, Slc25a39, Dpyd, Cdc42ep5, S100a8,
Hdhd3, Cox8a, Ppara, Myh14, Mcrip2, Gjb3, Mpdu1, Ppp1r14c, Msantd1, Mrpl55, Msrb1, Sdsl, Dmac2, Lypd8, Inca1, Hdc, Lrrc56
